Set: NR0B2 knockdown 96h HCC515
Species: Homo sapiens
Database: Enrichr library L1000 Kinase and GPCR Perturbations
Set type: genes differentially expressed after knockdown, knockout, mutation or overexpression of the named gene
Resource: https://clue.io/

Up-regulated or higher (300):
ABCA5, ACOT8, ACSM1, ACTR1A, ADAMTS20, ADGRE3, ADRB2, AFM, AGBL2, AKIRIN2-AS1, AMACR, AMPD3, ANKRD34C, AP5S1, ARFGAP1, ARMCX5, ASIC1, ATP6AP1, ATP6AP2, ATP6V0E2, ATXN3, B3GNT2, BAG5, BLZF1, BMP1,
BRINP2, C10orf88, C1R, C22orf46P, C2CD3, CALM2, CAPN7, CASP9, CCDC144A, CCDC198, CCDC88C, CCDC93, CCR10, CDK7, CDKAL1, CDKN2AIP, CEBPZ, CEP43, CFAP44, CFAP45, CFHR2, CHRNA10, CLDN16, CLK2, CNN2,
COL4A4, COPS2, COX11, CPB2, CPLX2, CPS1, CRY2, CRYBG2, CSN1S1, CST6, CT62, CTAGE1, CUTA, CYP20A1, CYP2B6, CYP2C9, DDC, DIAPH3, DKFZP434C153, DMXL2, DPY19L2P2, DYRK1A, DZANK1, EFCAB11, EFCAB6,
EIF4ENIF1, EPS8L2, ERCC2, ERMP1, F7, FABP2, FAM149B1, FAM182B, FAM204A, FAR2, FASLG, FBXL4, FGA, FHIT, GADD45A, GLOD4, GLRB, GMEB2, GOLGA2P5, GPX5, GTPBP10, GULP1, GYPE, GYS2, H4C8,
HECTD4, HLA-B, HLA-C, HMCES, HMGB3, HNRNPM, HOOK2, HRH4, HSPG2, IGF2R, IGL, IGLV6-57, IL17A, IL25, KATNA1, KCNJ13, KDM5A, KLHL22, KLHL9, KRT24, KRT32, KRT4, KRTAP4-7, LARP6, LECT2,
LILRA3, LIMS2, LOC1720, LOC57399, LPA, LPAL2, LRPPRC, LRRC1, LTF, LYN, MAP2K5, MARCHF5, MARCHF7, MAST1, MCF2L-AS1, MGC4859, MIA2, MINAR1, MINDY3, MKRN3, MLNR, MNS1, MPHOSPH10, MPL, MRPL33,
MSH4, MST1L, MTA1, MYH15, MZT2A, N4BP3, NAALAD2, NAB1, NABP1, NAV2, NBR2, NFYB, NMD3, NME5, NOP53, NOX3, NPIPA1, NPR3, NPRL3, NUDT13, NUP188, OR2B2, OR2W1, OR5I1, PCDH11X,
PDE3A, PDE4D, PDIA5, PDZRN4, PER3, PGCKA1, PHC3, PIGB, PIP4K2B, PKD1P1, PKNOX1, PNLIP, PNPLA2, POU4F2, PPID, PREPL, PRSS23, PSG9, PSME2, PTP4A1, RAB11FIP1, RAD17, RANBP6, RARS2, RASAL2,
RAVER2, RBM26, RBMS2, RCL1, RFPL3S, RFX3, RGN, RGS12, RHOA, RLN2, RNF139, RNF32, RNLS, RPL23A, RPL26, RPL30, RPL37A, RPS13, RPS15, RPS24, RPS27, RPS9, RPSA, RUNX1-IT1, S1PR1,
SAA4, SCAMP3, SCFD1, SCN11A, SEPTIN6, SERPINA4, SERPINB10, SESN1, SIAH1, SIM1, SIRT1, SKAP1, SLC25A14, SLC35A2, SLC44A1, SLC4A1AP, SLC6A2, SLC7A6, SLCO1A2, SMAD2, SOCS5, SOX10, SPAG6, SPATA2, SPTLC1,
SRSF6, STK32B, STK38, STXBP1, SYNGR3, TAS2R7, TAS2R8, TAT, TCF15, TCP1, THNSL1, TLE6, TM9SF2, TMC5, TMEM140, TMEM185B, TMEM238L, TMEM63A, TMPRSS3, TOGARAM1, TOPORS, TPT1, TRAF2, TRIM37, TSN,
TTLL5, TUBB3, TUBB4B, TUBB6, UBE2C, UBE2D1, UPF3B, UQCRFS1, VAV3, VPS4B, WDCP, WDR5B, YAF2, YBX1, ZC3H15, ZFP36L1, ZNF157, ZNF174, ZNF185, ZNF200, ZNF493, ZNF518A, ZNF571, ZNF574, ZZZ3

Down-regulated or lower (300):
APOBEC2, ZNF460, NABP2, NDUFA9, SCAND2P, RAB28, KIR3DX1, RAC3, FGF16, OSBP2, UCP1, ARHGEF6, FHL3, LHFPL2, TACR1, MAP3K10, CACNA1G, TNR, SMIM2, TBX19, GAD2, MIER2, VAMP4, HDAC11, ZNF136,
SCAND1, GNB1L, CACNG5, NPHP1, PRPH2, KLK15, PEAK1, VPS13D, GRIN2B, SPTB, SP4, CRYM, LLPH, DCC, KIF1C, DUSP21, TTC38, ABCC8, CYTH3, FKBP15, PRDM11, SLC5A7, LMTK2, RGCC, SLC19A1,
PDK2, LINC00652, PDX1, PRDM5, OGFOD3, CRYBA4, OPRM1, FSTL4, PVT1, GNRH2, CIITA, FNDC3A, IGHG1, TREX1, CCT8L2, SLC5A2, PAK2, GEMIN7, ABCB8, NRG1, MYL3, SDHAF3, SSTR1, EPB41, FAABTP,
SLC35F6, THBS4, EID1, R3HDM4, FAM20B, ABCB6, PRRG3, ARHGDIB, TUB, GMEB1, MAP3K19, CAMK2A, LILRA5, GRM7, FCAR, COQ2, CUEDC1, CUX1, AZGP1P1, HLCS, ZNF550, ARHGAP1, CWH43, GSN-AS1, CABP2,
LINC02249, SHC1, CHRNE, ERICH1, IER5, SOX2, NRP2, NRXN1, COL1A2, GRIK3, TOP3B, CCDC82, HLA-DOA, ENOPH1, MTMR10, HACL2, PFKFB4, FTCD, NTN3, OPA1, CDC37L1, AMELY, MAST2, GPR3, RHBDF2,
RBMY2FP, COPS4, NMT1, AP4E1, PNMT, NCR1, DDR2, KLHL35, IBA57, TLE1, KCNH4, ZC3H7B, LOC100505870, DNMT3L, SPATA6L, EXOSC2, CLPP, ZNF250, TNNI2, MRC2, SLC7A4, ST3GAL2, GRIA4, KYAT1, DRD2,
LCMT2, ZNF35, KAT6A, LRRC41, PLEKHB2, RAD54L, NFATC1, SAP130, ADTRP, PDCD2, MYT1L, OCA2, MAL, H2AC18, FGF6, ZNF79, FRMD8, NAGLU, MROH7, CENPB, PLXDC1, MRPL58, FASTK, NR2E1, CNGA3,
ARHGEF15, SCN3B, ADAM29, ARSF, GSTT4, SLC8A1, ATXN7L1, TCP11L1, ITPKB, PTPN1, TPSG1, PKD2L1, THSD4, E2F1, CDKL5, POLR1F, TRH, RPP14, KCNJ9, GJD2, SLC19A4P, SPRY2, ACSBG2, PGK2, SMARCD1,
PRY, PPP1R26, OR1A1, HAMP, RAB3D, SFT2D2, UBXN7, BEND5, PPIB, ECE1, ASIP, LARGE1, LLGL1, PCDHB1, DRICH1, TACR2, RAI1, PTPRJ, WASHC4, LOC100131510, AMBN, DCAF6, ZNF771, RXRB, CABYR,
BRIP1, RABL6, TMOD1, FLNC, KIR2DL1, C3orf36, FOXL2, ARB2A, DUSP13B, RAD54L2, GDF15, PRKCD, MRAS, CEACAM21, MYO7B, B3GALT1, OVOL1, ADGRG3, PLAUR, TRIM10, TMEM160, GABRA4, KIT, MORC3, TNPO2,
SAMD4B, NR6A1, CHRM4, LHX3, FOXN3-AS2, MTUS2, TEX13A, CDC42EP4, CASR, TTLL3, KIF5A, ARSB, DIO2, RHO, TNFRSF12A, KIRREL1, MTMR8, PHLDB1, RAPGEF1, RPGRIP1, NOS1, PRAMEF12, EPHA5, SOCS3, PDLIM7,
AKAP6, SUGCT, H3-3B, KLF15, PCDHGA3, PAEP, TRPM6, PCDHA2, GAL3ST4, CDCA8, ATP2B4, RAB40C, CMA1, WDR55, POLG, PITX3, OPRD1, GLRX2, ALX4, TSPY1, MCFD2, TAS2R3, NEURL1, TMEM8B, SORCS3
